Gene list: F8
Species: Homo sapiens
Database: Enrichr library LINCS L1000 CRISPR KO Consensus Sigs
Set type: genes differentially expressed after knockdown, knockout, mutation or overexpression of the named gene
Resource: https://maayanlab.cloud/sigcom-lincs/#/Download

Up-regulated or higher (244):
ACAT2, ACTA2, ADA2, ADD3, ADH5, AHCY, AKAP7, AKR7A3, ALB, ALDOB, AMDHD2, ANO10, ANXA11, ANXA4, ANXA6, AOC1, AP2A2, ASH2L, ASRGL1, ATP5F1D, ATP5F1E, ATXN1, BABAM2, BBOX1, BHLHE41,
BLNK, BPHL, BST2, C4BPB, CAPN3, CARHSP1, CASP10, CCK, CCN2, CCT8, CD1D, CD200, CDC42, CDH1, CDH16, CDV3, CFI, CHST15, CLDN10, CLDN3, COL10A1, COX5A, CPVL, CRABP1, CRIP1,
CRYBG1, CXADR, CXCL14, DACH1, DAPK1, DCPS, DEFB1, DIAPH2, DIDO1, DMBT1, DNMT3B, DNTT, DPEP1, DPP4, DUOX2, ECM1, EDEM1, EEF1A2, EEF1D, EFHD1, EIF3F, EIF4E2, ELF3, ELK3, ENC1,
ENO2, ENPP1, EPCAM, ERAP2, ERG, ERP29, ESR1, ESRP2, F13A1, F2R, F2RL1, FABP7, FBP1, FBXW7, FLNB, FLRT3, FOLR1, FRMD4B, FXYD2, GAB1, GALNT11, GALNT6, GASK1B, GGCT, GID8,
GLO1, GNAS, GRAMD1C, GRB14, GREB1, GRINA, GSTM3, GUCY1A1, HEBP1, HERC5, HEXB, HOXC6, HS2ST1, HTR2B, IFITM1, IFITM2, IL10RB, IL27RA, IMPA2, IMPDH2, INAVA, ISG15, ITGB1BP1, ITGB7, ITM2C,
JPT1, JUND, KCNJ16, KCTD12, KLF10, LAMP5, LDB2, LDLRAD4, LGALS2, LIN28A, LPIN1, LRRC17, LSM5, LY6E, MAFB, MAL, MAP2K6, MDFIC, MEF2C, METTL9, MGP, MICB, MMP7, MRPL23, MYH10,
MZB1, MZT2A, NAAA, NDN, NEFM, NFKBIE, NHERF1, NID1, NRGN, NUDT4, OLFML3, PAK1, PBLD, PCOLCE, PCSK1N, PDLIM2, PDZK1, PDZK1IP1, PLAAT3, PLAAT4, PLAC8, PLN, PNMA2, PODXL, POU5F1B,
PRKCB, PRR7, PTGER2, PTGIS, PTH1R, QPRT, RAB25, RAMP1, RAP1B, RBBP8, RCAN1, RCN2, REG1A, REG1B, RGS4, RIPK4, RIPOR2, RNASET2, RRAS2, RRS1, S100A10, S100A7, SCN3A, SDC1, SELL,
SERPINA1, SERPINA5, SET, SIGIRR, SIRT3, SLC16A5, SLC1A1, SLC25A6, SLC35E3, SLC3A1, SLC67A1, SMAGP, SPAG5, SPINK1, SPINK2, SRSF6, SST, TACSTD2, TAF10, TCTN1, TDG, TFPI, THBS2, THY1, TJP2,
TKT, TM4SF1, TMT1A, TNNC1, TRAF4, TSPAN8, TTC39A, TUBB2A, TUBB2B, U2AF1, UAP1L1, UMOD, VCAN, VIM, VNN1, VTCN1, XPO7, YTHDF1, YWHAZ

Down-regulated or lower (248):
ABCC4, ABLIM1, ACKR1, ACOT13, ACSL1, ACTN1, ADAM9, ADGRL3, ADI1, AHNAK2, AHSP, AKAP12, AKR1C1, AKR1C2, ALDH3A1, ALOX5AP, AMIGO2, ANXA3, APOC1, ARG1, ARNT2, AUTS2, AZGP1, AZU1, BASP1,
BCL2A1, BIK, BTG1, C1QA, C1QB, C1S, C3, CA2, CAV1, CAV2, CCL4, CCN3, CCNB1, CD14, CD163, CD46, CD9, CDH19, CEACAM6, CHI3L1, CHI3L2, CKS2, CLC, CLU, CNPY3,
COL15A1, COMT, CPA3, CPS1, CREM, CSF2RB, CST6, CST7, CSTA, CXCL1, CXCL10, CXCL13, CXCL5, CXCL8, CXCL9, CYB5A, CYP4F3, DAAM1, DHRS3, DMPK, DNAJA3, DSE, DYNC1LI2, EFNB2, ELANE,
ELOVL5, ELP1, ENPP4, EPHB2, F3, FABP4, FABP5, FADS2, FAM114A1, FBN2, FBXO11, FIS1, FOXD1, FPR1, FTH1, FZD10, G3BP1, GABRE, GALC, GALNT7, GAREM1, GCLC, GCLM, GLA, GNA11,
GPX2, GRB7, GREM1, GRIA2, HACD3, HBB, HBD, HDC, HHEX, HMGCS2, HPGDS, HSPA1A, HSPA2, IL6, IL7R, INHBB, INPP4B, INSM1, IRS2, ITGB4, JUNB, KANK1, KCNK3, KLF5, KLF9,
KLK11, KRT17, KRT23, KRT6A, KRT6B, KRT7, KRT81, LCK, LGR5, LITAF, LOXL2, LTF, LYPD3, MAP7, MBOAT2, ME1, MMP10, MMP9, MOCOS, MPO, MRPS30, MS4A3, MSMB, MT1M, MT1X,
MT3, MYC, NAB1, NAMPT, NEBL, NEFH, NKX3-1, NRCAM, PBK, PCDH17, PCNA, PDZD2, PFKFB3, PHACTR2, PHLPP1, PIK3CA, PIP, PLA2G4C, PLAUR, PLCB4, PLEK2, PLP2, PMP22, PON3, PPOX,
PRAME, PRG2, PRPS1, PRTN3, PSCA, PTPRN2, RELB, REXO2, RGCC, RGS1, RGS13, RHOBTB3, RND3, ROBO1, RRP15, RTN1, S100A12, S100A2, S100A9, S100P, SEMA3C, SERPINB3, SERPINB5, SERPINB7, SERPING1,
SH2D2A, SIK1, SIX2, SLC12A2, SLC16A1, SLC1A3, SLC23A2, SLC26A2, SLC2A1, SLC35D1, SLC38A1, SLC39A14, SMURF1, SOD2, SOX9, SPARCL1, SPOCK1, SPOCK2, SPRY1, SPRY2, SRD5A1, STAM, STC2, STX4, SUSD6,
TCN1, TENT4A, TENT5A, TFF3, TFR2, TFRC, TGFBI, THBD, TNFRSF25, TNS3, TOB1, TP63, TPSAB1, TPSB2, TRIM29, TSC22D1, UAP1, VSIG4, WIPF1, XCL1, XK, ZNF331, ZNF395
